Gene set: CRCGN016_MCF10A.TP53.M_24H:H12
Species: Homo sapiens
Database: Harmonizome dataset Carcinogenome Chemical Perturbation Carcinogenicity Signatures
Description: diallyl phthalate 11.05 um perturbation at 24 h in MCF10A.TP53.M (Carcinogenome)
Set type: small molecule perturbation
Association: gene-small molecule perturbation associations by differential expression of gene following small molecule perturbation
Measurement: gene expression by L1000 assay

Increased expression (16):
- CXCL2 (C-X-C motif chemokine ligand 2)
- TLR4 (toll like receptor 4)
- HBB (hemoglobin subunit beta)
- ACAA1 (acetyl-CoA acyltransferase 1)
- SATB1 (SATB homeobox 1)
- ESRP2 (epithelial splicing regulatory protein 2)
- METRN (meteorin, glial cell differentiation regulator)
- EIF1AY (eukaryotic translation initiation factor 1A Y-linked)
- MEST (mesoderm specific transcript)
- NFATC3 (nuclear factor of activated T cells 3)
- UBA3 (ubiquitin like modifier activating enzyme 3)
- KDM5D (lysine demethylase 5D)
- CD1D (CD1d molecule)
- MECR (mitochondrial trans-2-enoyl-CoA reductase)
- NSMCE4A (NSE4A component of SMC5/6 complex)
- MARCHF1 (membrane associated ring-CH-type finger 1)

Decreased expression (23):
UFM1 PMM2 PUF60 ADI1 CCDC86 KIF14 CHMP4B PCNA PRPF4 POLR2I G3BP1 HOXA5 CDS2 MSN FKBP1C TBCB ZNF146 TMEM230 KRT14 TAF2 KDM5C PFN1 TRMT112
